# LJP008 PC3 24H-GSK-1059615-10

Organism: Homo sapiens
Source: Enrichr library LINCS L1000 Chem Pert
Set type: genes differentially expressed after treatment with a drug or compound
Resource: https://clue.io/

Up-regulated or higher (129):
- CDK19 (cyclin dependent kinase 19)
- SNAP23 (synaptosome associated protein 23)
- GAS1 (growth arrest specific 1)
- SEL1L (SEL1L adaptor subunit of SYVN1 ubiquitin ligase)
- HECA (HECA ribonucleoprotein granule regulator)
- PDE4DIP (phosphodiesterase 4D interacting protein)
- FOSB (FosB proto-oncogene, AP-1 transcription factor subunit)
- SLC38A2 (solute carrier family 38 member 2)
- PDLIM5 (PDZ and LIM domain 5)
- NOP53 (NOP53 ribosome biogenesis factor)
- TIPARP (TCDD inducible poly(ADP-ribose) polymerase)
- TPP1 (tripeptidyl peptidase 1)
- RAPGEF2 (Rap guanine nucleotide exchange factor 2)
- IRS1 (insulin receptor substrate 1)
- TFPI (tissue factor pathway inhibitor)
- S100P (S100 calcium binding protein P)
- MLPH (melanophilin)
- IRF9 (interferon regulatory factor 9)
- ZSWIM8 (zinc finger SWIM-type containing 8)
- H1-0 (H1.0 linker histone)
- BTN3A3 (butyrophilin subfamily 3 member A3)
- CREBL2 (cAMP responsive element binding protein like 2)
- SLC2A10 (solute carrier family 2 member 10)
- COL4A2 (collagen type IV alpha 2 chain)
- SCG5 (secretogranin V)
- GOLPH3L (golgi phosphoprotein 3 like)
- RBM47 (RNA binding motif protein 47)
- BASP1 (brain abundant membrane attached signal protein 1)
- FOXO4 (forkhead box O4)
- CCNG2 (cyclin G2)
- CYTH1 (cytohesin 1)
- HBP1 (HMG-box transcription factor 1)
- CEACAM6 (CEA cell adhesion molecule 6)
- SLC38A1 (solute carrier family 38 member 1)
- MAFF (MAF bZIP transcription factor F)
- TMEM59 (transmembrane protein 59)
- MARCHF8 (membrane associated ring-CH-type finger 8)
- MFAP5 (microfibril associated protein 5)
- SKAP2 (src kinase associated phosphoprotein 2)
- TRPM4 (transient receptor potential cation channel subfamily M member 4)
- GSDMB (gasdermin B)
- SERINC3 (serine incorporator 3)
- GOLGB1 (golgin B1)
- SEC31A (SEC31 homolog A, COPII component)
- IRS2 (insulin receptor substrate 2)
- PSAP (prosaposin)
- CCPG1 (cell cycle progression 1)
- SYT1 (synaptotagmin 1)
- QPCT (glutaminyl-peptide cyclotransferase)
- ATF4 (activating transcription factor 4)
- EPHA3 (EPH receptor A3)
- TM4SF4 (transmembrane 4 L six family member 4)
- ITGB5 (integrin subunit beta 5)
- TUFT1 (tuftelin 1)
- GRN (granulin precursor)
- WDTC1 (WD and tetratricopeptide repeats 1)
- KDELR2 (KDEL endoplasmic reticulum protein retention receptor 2)
- NEAT1 (nuclear paraspeckle assembly transcript 1)
- BLTP1 (bridge-like lipid transfer protein family member 1)
- XBP1 (X-box binding protein 1)
- HDAC6 (histone deacetylase 6)
- CSNK1D (casein kinase 1 delta)
- STX1A (syntaxin 1A)
- ARFIP2 (ARF interacting protein 2)
- CDKN2A (cyclin dependent kinase inhibitor 2A)
- KCNN4 (potassium calcium-activated channel subfamily N member 4)
- MAP7 (microtubule associated protein 7)
- TSPAN8 (tetraspanin 8)
- GAA (alpha glucosidase)
- HDLBP (high density lipoprotein binding protein)
- JMJD1C (jumonji domain containing 1C)
- UBE2B (ubiquitin conjugating enzyme E2 B)
- EPAS1 (endothelial PAS domain protein 1)
- CYB561 (cytochrome b561)
- NPY (neuropeptide Y)
- XIST (X inactive specific transcript)
- AMIGO2 (adhesion molecule with Ig like domain 2)
- AGR2 (anterior gradient 2, protein disulphide isomerase family member)
- ATP9A (ATPase phospholipid transporting 9A)
- PJA2 (praja ring finger ubiquitin ligase 2)
- TPBG (trophoblast glycoprotein)
- PRSS23 (serine protease 23)
- PYCR1 (pyrroline-5-carboxylate reductase 1)
- APOD (apolipoprotein D)
- TM9SF3 (transmembrane 9 superfamily member 3)
- TBC1D9 (TBC1 domain family member 9)
- MEF2C (myocyte enhancer factor 2C)
- JMJD6 (jumonji domain containing 6, arginine demethylase and lysine hydroxylase)
- TRAM1 (translocation associated membrane protein 1)
- NOTCH2NLA (notch 2 N-terminal like A)
- SQSTM1 (sequestosome 1)
- HTATIP2 (HIV-1 Tat interactive protein 2)
- LEPR (leptin receptor)
- NUPR1 (nuclear protein 1, transcriptional regulator)
- DOCK9 (dedicator of cytokinesis 9)
- TFF1 (trefoil factor 1)
- CDKN1A (cyclin dependent kinase inhibitor 1A)
- PNRC1 (proline rich nuclear receptor coactivator 1)
- VNN1 (vanin 1)
- PDK4 (pyruvate dehydrogenase kinase 4)
- KDELR3 (KDEL endoplasmic reticulum protein retention receptor 3)
- SLC39A6 (solute carrier family 39 member 6)
- CPS1 (carbamoyl-phosphate synthase 1)
- DSE (dermatan sulfate epimerase)
- BLNK (B cell linker)
- MARCKS (myristoylated alanine rich protein kinase C substrate)
- KLF10 (KLF transcription factor 10)
- PIM1 (Pim-1 proto-oncogene, serine/threonine kinase)
- TSPAN13 (tetraspanin 13)
- PMEPA1 (prostate transmembrane protein, androgen induced 1)
- CSGALNACT1 (chondroitin sulfate N-acetylgalactosaminyltransferase 1)
- SPINK1 (serine peptidase inhibitor Kazal type 1)
- GSN (gelsolin)
- KLF5 (KLF transcription factor 5)
- TM9SF2 (transmembrane 9 superfamily member 2)
- CD59 (CD59 molecule (CD59 blood group))
- CD55 (CD55 molecule (Cromer blood group))
- BIK (BCL2 interacting killer)
- BANK1 (B cell scaffold protein with ankyrin repeats 1)
- TXNIP (thioredoxin interacting protein)
- ICAM1 (intercellular adhesion molecule 1)
- YPEL5 (yippee like 5)
- KCNK1 (potassium two pore domain channel subfamily K member 1)
- STXBP2 (syntaxin binding protein 2)
- IFI27 (interferon alpha inducible protein 27)
- HES1 (hes family bHLH transcription factor 1)
- CCN2 (cellular communication network factor 2)
- COL4A1 (collagen type IV alpha 1 chain)
- COMP (cartilage oligomeric matrix protein)

Down-regulated or lower (119):
- ACAT1 (acetyl-CoA acetyltransferase 1)
- AGT (angiotensinogen)
- AK4 (adenylate kinase 4)
- ALDH3A2 (aldehyde dehydrogenase 3 family member A2)
- ATAD2 (ATPase family AAA domain containing 2)
- ATP5MC3 (ATP synthase membrane subunit c locus 3)
- ATP5PB (ATP synthase peripheral stalk-membrane subunit b)
- BBOX1 (gamma-butyrobetaine hydroxylase 1)
- BMP7 (bone morphogenetic protein 7)
- BNIP3 (BCL2 interacting protein 3)
- C1QBP (complement C1q binding protein)
- C3 (complement C3)
- CASP7 (caspase 7)
- CBR3 (carbonyl reductase 3)
- CDC25A (cell division cycle 25A)
- CDK2 (cyclin dependent kinase 2)
- CENPU (centromere protein U)
- CETN3 (centrin 3)
- CORO1A (coronin 1A)
- COX11 (cytochrome c oxidase copper chaperone COX11)
- CPA3 (carboxypeptidase A3)
- CSTA (cystatin A)
- CTSC (cathepsin C)
- CYCS (cytochrome c, somatic)
- DDX3Y (DEAD-box helicase 3 Y-linked)
- DMTF1 (cyclin D binding myb like transcription factor 1)
- DTL (denticleless E3 ubiquitin protein ligase adapter)
- DUSP14 (dual specificity phosphatase 14)
- EMP2 (epithelial membrane protein 2)
- ENO1 (enolase 1)
- FABP5 (fatty acid binding protein 5)
- FEN1 (flap structure-specific endonuclease 1)
- FGFBP1 (fibroblast growth factor binding protein 1)
- FH (fumarate hydratase)
- FOSL1 (FOS like 1, AP-1 transcription factor subunit)
- FXYD6 (FXYD domain containing ion transport regulator 6)
- GAL (galanin and GMAP prepropeptide)
- GINS1 (GINS complex subunit 1)
- GINS2 (GINS complex subunit 2)
- GNAS (GNAS complex locus)
- GPI (glucose-6-phosphate isomerase)
- GRPEL1 (GrpE like 1, mitochondrial)
- GTF3A (general transcription factor IIIA)
- GYG1 (glycogenin 1)
- HAT1 (histone acetyltransferase 1)
- HGF (hepatocyte growth factor)
- HIGD1A (HIG1 hypoxia inducible domain family member 1A)
- HMGB1 (high mobility group box 1)
- HNRNPD (heterogeneous nuclear ribonucleoprotein D)
- HSPA14 (heat shock protein family A (Hsp70) member 14)
- HSPB8 (heat shock protein family B (small) member 8)
- HSPH1 (heat shock protein family H (Hsp110) member 1)
- IDH2 (isocitrate dehydrogenase (NADP(+)) 2)
- JPT1 (Jupiter microtubule associated homolog 1)
- KDM5D (lysine demethylase 5D)
- KRT23 (keratin 23)
- KRT6A (keratin 6A)
- LAPTM4B (lysosomal protein transmembrane 4 beta)
- LMO4 (LIM domain only 4)
- LTF (lactotransferrin)
- MCM2 (minichromosome maintenance complex component 2)
- MCM4 (minichromosome maintenance complex component 4)
- MCM6 (minichromosome maintenance complex component 6)
- MICU2 (mitochondrial calcium uptake 2)
- MIPEP (mitochondrial intermediate peptidase)
- MLLT11 (MLLT11 transcription factor 7 cofactor)
- MMP12 (matrix metallopeptidase 12)
- MMP3 (matrix metallopeptidase 3)
- MRPL13 (mitochondrial ribosomal protein L13)
- MRPL19 (mitochondrial ribosomal protein L19)
- MRPL57 (mitochondrial ribosomal protein L57)
- MTCH2 (mitochondrial carrier 2)
- MTERF3 (mitochondrial transcription termination factor 3)
- NID1 (nidogen 1)
- ODC1 (ornithine decarboxylase 1)
- P2RY2 (purinergic receptor P2Y2)
- PAICS (phosphoribosylaminoimidazole carboxylase and phosphoribosylaminoimidazolesuccinocarboxamide synthase)
- PCLAF (PCNA clamp associated factor)
- PCNA (proliferating cell nuclear antigen)
- PFN2 (profilin 2)
- PHLDA1 (pleckstrin homology like domain family A member 1)
- PLAAT4 (phospholipase A and acyltransferase 4)
- PRPF4 (pre-mRNA splicing tri-snRNP complex factor PRPF4)
- PSMG1 (proteasome assembly chaperone 1)
- PTGDS (prostaglandin D2 synthase)
- RFC3 (replication factor C subunit 3)
- RGS1 (regulator of G protein signaling 1)
- RGS2 (regulator of G protein signaling 2)
- RPS4Y1 (ribosomal protein S4 Y-linked 1)
- RRM2 (ribonucleotide reductase regulatory subunit M2)
- S100A2 (S100 calcium binding protein A2)
- S100A7 (S100 calcium binding protein A7)
- S100A8 (S100 calcium binding protein A8)
- S100A9 (S100 calcium binding protein A9)
- SERPINE2 (serpin family E member 2)
- SFN (stratifin)
- SLC16A3 (solute carrier family 16 member 3)
- SMAD1 (SMAD family member 1)
- SNRNP25 (small nuclear ribonucleoprotein U11/U12 subunit 25)
- SNRPA1 (small nuclear ribonucleoprotein polypeptide A')
- SNX10 (sorting nexin 10)
- SORL1 (sortilin related receptor 1)
- SOSTDC1 (sclerostin domain containing 1)
- SPRR1A (small proline rich protein 1A)
- SPRR1B (small proline rich protein 1B)
- SQLE (squalene epoxidase)
- STMN1 (stathmin 1)
- TCTN1 (tectonic family member 1)
- TEAD4 (TEA domain transcription factor 4)
- TFDP1 (transcription factor Dp-1)
- TFRC (transferrin receptor)
- TRIM14 (tripartite motif containing 14)
- TSEN2 (tRNA splicing endonuclease subunit 2)
- TUBB2B (tubulin beta 2B class IIb)
- TYMS (thymidylate synthetase)
- TYRP1 (tyrosinase related protein 1)
- UCHL1 (ubiquitin C-terminal hydrolase L1)
- VDAC3 (voltage dependent anion channel 3)
- ZMYM2 (zinc finger MYM-type containing 2)
